K562 RESVERATROL 100NM 24H
Homo sapiens, Enrichr library Sciplex Drug Perturbation Signatures 2025

Set type: genes differentially expressed after treatment with a drug or compound
Resource: https://jaspar.elixir.no/

Up-regulated or higher (499):
ABCB9, ABCC1, ABCC4, ABHD11, ACBD6, ACER3, ACSM3, ADARB1, ADH5, AFF4, AFG1L, AGAP1, AK1, AMMECR1, ANO10, APPBP2, AQR, ARHGAP35, ARHGAP6, ARPC5L, ATM, ATP11B, ATXN3, BABAM2, BACH2,
BAIAP2L1, BBX, BCAS3, BCL2L1, BCL2L13, BMPR2, BRAF, BUB1, CALR, CAPN5, CBL, CCDC125, CCDC91, CCND1, CCNF, CCT3, CD164, CD46, CD81, CDC42, CDC45, CEBPZ, CEBPZOS, CEP290, CEP83,
CHAF1A, CHEK2, CHML, CHST11, CKAP5, CLINT1, CLNS1A, CLTA, CMC4, CMIP, CMSS1, CNBP, CNOT4, COLGALT2, COMMD1, CORO1C, COX15, COX6A1, CPED1, CPPED1, CR1L, CRACR2A, CREB1, CRTC1, CSMD1,
CUL4A, CUX1, CWC27, DCAKD, DCHS2, DDX3X, DDX5, DDX6, DENND1A, DENND4C, DGCR8, DGKD, DHDDS, DIMT1, DLGAP5, DMXL1, DMXL2, DNAJC11, DNAJC3, DNAJC5, DNAJC9, E2F3, EBNA1BP2, EEFSEC, EEIG2,
EGFL7, EIF2B3, ELAPOR2, ELP4, EMC1, ENPP3, EPB41, EPC1, EPPK1, ERCC1, EVI5, EVL, EXOC3L2, EXOC6, EXTL2, EYA3, F8, FAM13A, FAM222B, FANCA, FASN, FBXW7, FCHSD2, FDFT1, FGF13,
FHIT, FLNA, FLNB, FRYL, FUBP1, FYN, GABPB2, GABRG3, GATA3, GATAD2A, GCN1, GDA, GFM1, GFPT1, GGT7, GLG1, GLYAT, GMDS, GOLPH3L, GORASP2, GPHRA, GPR107, GPR137, GRB2, GSE1,
GTF2F2, GTF2I, GTF2IRD1, H2AC6, H2BC15, H4C8, HARS1, HAT1, HBA1, HBA2, HELZ, HEXB, HIF1A, HIKESHI, HIPK2, HIPK3, HNRNPH1, HS2ST1, HSPB1, IGF1R, IGF2BP3, IGF2R, ISYNA1, ITGA2B, ITSN2,
JARID2, KATNIP, KCNT2, KIF15, KLHDC4, KLHL20, KLHL23, KPNB1, KRIT1, KRT18, KRT8, LIMA1, LIMS1, LIN54, LMO2, LPIN2, LRP10, LRP5, LRPPRC, LTBP1, LYPLA1, LYPLAL1, MACC1, MACROD1, MACROH2A1,
MANBA, MAP3K5, MAP3K7, MAP4, MAPK1, MAPKAP1, MAPKBP1, MARF1, MARK2, MAU2, MBNL2, MCAM, MCTS1, MED23, MED29, METTL16, MFHAS1, MICAL3, MKRN1, MLLT10, MLXIP, MMS19, MOB3A, MPRIP, MRNIP,
MRTO4, MTA3, MUSK, MYDGF, MYH10, MYL12A, MYO16, MYO18B, MYO19, MYO1D, MYO3B, MYO9B, NADK, NAV1, NBAS, NCAPD2, NCAPG2, NCOA3, NDC80, NDUFS4, NF1, NFIA, NHSL3, NIBAN1, NIPAL3,
NLRP1, NME7, NMT1, NMU, NOL10, NPEPPS, NR1H2, NR6A1, NSD2, NSMAF, NSMCE2, NSRP1, NT5M, NUDCD1, NUDT4, NUP214, NUP62, NUP62CL, OGA, ORC3, P4HA1, PACS1, PAFAH1B2, PAICS, PARD3,
PARD3B, PCDH9, PDE3B, PDIA6, PDS5A, PDSS2, PGK1, PGPEP1, PHACTR4, PHF12, PHF21A, PHGDH, PHIP, PI4KA, PICALM, PIGL, PIK3C2A, PIP4K2A, PKIB, PLCB4, PMEPA1, PNISR, POFUT1, PPARGC1B, PPIG,
PPM1E, PPP2R5C, PRDX5, PRKCB, PRKDC, PROSER2, PRP4K, PRPSAP1, PRR11, PRSS2, PSMA3, PSMC2, PSMD5, PSMF1, PTH2R, PTK2B, PTPRA, PXDN, PYGO2, RAB10, RAB31, RAB6A, RABL6, RAPGEF1, RARS2,
RBM28, RBM39, RERE, RHBDD3, RHOBTB3, RILPL1, RIPOR3, RLF, RNF111, RNF121, RPL15, RPL32, RPL35A, RPL37, RPL8, RPLP1, RPLP2, RPN1, RPS11, RPS12, RPS17, RPS20, RPS6KC1, RPS7, RPS8,
RPS9, RPTOR, RSL1D1, RTN3, RTN4, RUNX1, RYBP, SACK1A, SCAMP2, SCLT1, SEC16A, SEC24B, SEL1L3, SEM1, SERPINA2, SERPINB6, SERPINB9, SET, SFTPA2, SHTN1, SLC19A1, SLC25A12, SLC25A17, SLC25A37, SLC2A13,
SLC39A6, SLC4A1, SLF1, SMAD2, SMG6, SNAP29, SNRPB, SNTB2, SNX14, SNX29, SNX6, SNX9, SORBS1, SOS2, SPAG9, SPG7, SQLE, SRPK1, SSR2, ST3GAL2, ST3GAL3, ST6GAL1, ST8SIA6, STARD8, STAT5B,
STEAP1B, STIP1, STK24, STK40, STMP1, STON2, STRBP, SUSD1, SYMPK, SYTL2, TAF15, TALDO1, TANC2, TANGO2, TANGO6, TAOK3, TBC1D14, TBC1D32, TCEA1, TFCP2, TFF1, THADA, TMEM108, TMEM116, TMEM120B,
TMEM131, TMEM135, TMEM41B, TMEM64, TNFRSF1B, TNPO3, TOP2A, TOP6BL, TOPBP1, TOR1AIP1, TPST2, TPX2, TRA2A, TRIM24, TRIM41, TRMT2A, TRPS1, TTC27, TTC28, TTF1, TYW1, TYW1B, UBC, UBE2K, UBE2L3,
UBR2, UBR4, ULK4, UNC13D, UQCC1, USP4, USP9X, VAMP8, VCP, VDAC2, VMP1, VPS13D, VPS41, VPS72, VTI1A, VWDE, WASL, WDFY3, WDPCP, WDR33, WDR4, WDR73, WRN, WSB1, XPO1,
XPO4, XPO5, YDJC, YES1, YIF1B, YWHAB, YWHAE, YWHAQ, ZBTB43, ZC3H18, ZCCHC14, ZEB2, ZFPM2, ZFYVE9, ZMYM1, ZMYM5, ZMYND8, ZNF431, ZNF445, ZNF609, ZNF618, ZNF706, ZNF789, ZRANB3

Down-regulated or lower (500):
UBR1, SSH2, HACE1, TRIR, HMGCL, BRF1, LMNB1, SEPTIN11, LNPK, BAZ1B, DIP2B, DNPEP, RBM6, DOCK8, GNB1, FAU, MACF1, SNRNP200, ITPRIP, SDHB, MED13L, TCAF1, FOXJ3, FBXW11, NFE2L2,
COPB1, ZCCHC8, NEDD4, PARN, TNPO2, SUPT6H, NCAM2, PRKCA, STT3B, FNDC3B, SENP5, UBXN2A, TRIM56, EML4, DCAF10, SCAP, CDKAL1, CPEB4, TBCA, SMARCAD1, USP34, PRKAR1B, KHDRBS1, VDAC1, PPP4R2,
AFF1, RHOA, PACSIN2, CBFA2T3, PSMD1, UBE3C, RORA, CLSPN, TNPO1, ASF1B, SLF2, PALS1, ZNRF3, TIMP1, YAF2, TPR, SEC11A, UGP2, THRAP3, SIK3, FAM171A1, MAP3K20, ZNF787, NCOA2, MIB1,
MRTFA, SUMF2, MARCHF6, TNRC18, NARS2, FAM168B, RAI14, CHD3, CYB5B, PRPF40A, NRDC, RBM15, CNTNAP2, NUP153, ENO1, AKAP11, ILRUN, CUL1, RPS3, RSBN1L, PTPN7, GAB2, DGKH, TTC7B, CHD4,
CNOT9, PDE4A, SEC24D, WDR7, ADAMTS3, TFRC, GOLGA4, GPC5, RSF1, PPHLN1, NUMB, MBOAT2, PRKCSH, CMPK1, KLHL12, AIG1, CTSC, AKAP10, CTNNA1, PACC1, UBP1, ATAD2B, CXXC5, KMT2C, WWOX,
SLC6A6, GTF2E2, APOC1, ZBTB11, TTC3, IGF2BP1, PJA2, PARP1, GAB3, RNF38, FBXL2, CASP2, PIK3CB, SRRM2, VAPA, SCMH1, MTMR9, NEK1, LSM12, MCU, TMCC1, RNPS1, TXK, KNTC1, HERC4,
LAPTM4B, MOCOS, SMC3, AUP1, MOB1B, ARHGAP18, ARF1, AKAP8, ITFG1, AP1G1, LRRFIP2, VIM, ASXL2, TOP1, SPATS2L, GPHN, NSD3, TUBGCP2, RBM17, KLHDC10, NDUFAB1, SSBP2, DAPK1, TUBA1B, SUPT3H,
OSBPL8, RANBP9, ANKRD17, SLC25A21, SLC39A10, GARRE1, BPTF, SELENOF, RAB28, CTBP2, KDM4B, RPS18, SCN9A, NDE1, ABHD5, MAD1L1, CARD11, SSH1, TAOK1, SYK, ASPH, NEBL, NCKAP1, GLUL, CLIC4,
NLK, BRIP1, CCP110, USP15, RBM3, SETD5, ARL15, ANXA1, RUSC2, SNRPC, THRB, ISG20L2, CSTPP1, SLC39A9, AKIRIN1, ARL6IP6, GDI2, RPS5, EGLN3, ARK2N, CALU, GART, CCDC88A, USP47, NUP205,
CD2AP, MYSM1, KIF2A, NOP58, DNAJB6, FAM193A, SEC22A, RBM4, SLC6A4, SMCHD1, UBR5, HEATR1, WASF2, SH2B3, TUBB, TOM1L2, SAMSN1, MASTL, PPA1, CHD9, HBS1L, PCNP, SORCS1, MGST3, DDB1,
TAF12, OSBPL3, FNDC3A, CDC42BPA, KMT2E, CAB39, DNAJC1, RIOK3, SLC6A8, TRIT1, ASAP1, TBL1XR1, PDLIM5, ZNF195, BTAF1, YIPF5, CISD1, CLASP2, POLR2B, ZNF644, KDM5A, TACC1, MKLN1, RPS15, IQGAP2,
ZNF318, HUWE1, CBX5, MTHFR, CHEK1, EIF4G1, USP6NL, ANAPC7, EXOC4, VAC14, BCLAF1, ZC3H15, ZNF430, APLP2, FAF2, EIF5B, SEMA4B, SYNCRIP, MTDH, ZC3H7B, TBL1X, KIAA1328, DENND4A, ATG5, RAP1B,
TTF2, ATRN, PTPRC, DDX46, HERC1, NR3C1, BRD4, FBXO42, WDR12, FAM13B, HSPA5, HIVEP1, POU6F2, MBD4, MAN1A1, S100PBP, RELCH, TOMM6, TTLL3, NUP155, CASP8AP2, FRRS1, RPS24, RBMX, QKI,
R3HDM2, GABPB1, PSPC1, TJP1, MRTFB, POM121, SS18, ANXA7, EIPR1, BAZ2B, MIDEAS, MARCHF7, SOS1, RNF145, ATXN7L1, CEMIP2, ZFAND3, NUP98, TUBB4B, NKTR, HNRNPR, CCAR1, GTF2H1, DHCR24, SETD2,
TRIM33, HADHA, ETV6, SLMAP, IMMT, TMEM63A, UBE2E1, REV3L, MSMO1, AKR1C2, ORC5, CRPPA, RPSA, PUM1, DNMT1, LCORL, PABPC1, TMEM43, DTNBP1, FKBP5, SECISBP2L, TECR, VKORC1L1, CD55, SYNRG,
H2AZ2, RBM14-RBM4, SMC6, LBR, RESF1, IL6ST, UBE2R2, MTMR14, PRMT3, MTPN, CHCHD2, MCM3, TP53BP1, URI1, SCAND3, NFXL1, TRPM7, ADGRV1, FBXL13, PDE4DIP, RAP1A, HNRNPA2B1, SRP72, ANGPT1, SQSTM1,
RNF8, FADS2, TGOLN2, AAK1, XPR1, MEIOB, HIP1, IQGAP1, PIP5K1B, FARSB, APTX, VPS13C, PTRH2, CHCHD6, OSBPL9, UBE2E3, AKR1C1, PDE4D, SORT1, PCM1, CREB3L2, P4HB, MAP3K4, PKM, PPME1,
NACA, FOXN2, RAB8B, TCF12, RPL18, TMEM245, MAN1A2, UBAP2L, CDK19, SELENOI, VPS13B, ASH2L, TCAIM, RPL30, SPIRE1, HNRNPC, SEC14L1, ZWILCH, TFDP2, AFDN, XRN1, WNK1, SEMA3A, OLA1, LYN,
GPCPD1, RNF157, PTPRJ, ELOF1, STXBP4, FAM135A, SRPK2, ASAP3, DSTYK, ZDHHC14, MEIS2, SMYD3, TNIK, NFAT5, DGCR2, LARP4B, BLTP2, DDX50, MBNL1, HNRNPA3, RABEP2, AP3D1, GTF3C2, SECISBP2, MSH2,
DYNC1H1, BICD1, DCTN4, GNPDA1, ACTR2, XRCC5, RHAG, HDGF, RPRD1A, RFWD3, EPC2, TRAK1, KIAA0232, CLIC1, CMBL, OSBPL6, DNAJC2, GCLM, PHB2, SIN3A, ZNF804A, ZNF148, RAD54L2, CCSER2, ZNF326
